Organism: Homo sapiens
Source: Enrichr library LINCS L1000 Chem Pert Consensus Sigs
Set type: genes differentially expressed after treatment with a drug or compound
Resource: https://maayanlab.cloud/sigcom-lincs/#/Download

Up-regulated or higher (246):
CADM1, ZIC1, TPM4, SMARCB1, NES, MOSPD1, AUTS2, PSPH, LGALS3BP, DLGAP5, MATN2, AURKB, S100B, CD300A, NARF, KIF14, PHLDA3, TACC3, CASP1, SCRG1, SMTN, ADD3, HSD17B11, ITGAE, CBR3,
CSRP2, PITX1, PLBD1, ZDHHC6, RBPMS, PLP1, CHEK1, DDR2, RHOBTB3, MX1, DCUN1D4, CHD7, PPBP, S100A11, KRT23, TUBB3, AHNAK2, CRYAB, HMMR, UPP1, IFIT1, PADI4, NRIP1, MUC5AC, ADO,
DEFA4, RRS1, TGFBI, KIF20A, ACSL5, ACTA2, MLC1, ATP1A2, DUSP3, CHAC1, KLK6, NECTIN3, GINS2, GALNT2, BIRC5, LYRM1, DAB2, ARL4C, ADAMTS1, CAVIN3, SORL1, HDAC9, CCNF, IL1B, FEZ2,
BST2, ID4, TGIF1, ANXA3, GPM6B, LYPD1, TUBB2B, SUPT3H, SERPINB1, BIN1, LAGE3, PDLIM7, NDC80, SCML1, GALE, IL4R, KDM5D, KRT19, CRISP3, CNN3, GDF15, CDC20, MVP, RGS1, SDC1,
ALDH1A3, DACT1, SPHK1, UAP1L1, CXCL14, OAZ1, CPEB1, FST, MICAL2, BAHCC1, RSU1, MMD, SOX13, SPC25, CRIP2, CCNA2, UBE2C, PHLDA2, FSCN1, CYB5R2, GGCT, SELENOW, REXO2, GTF2E2, TCEAL9,
TES, NAT1, PKM, COL9A3, EEIG1, LCN2, PRR5, MB, DBF4, NACC2, WFDC1, YKT6, DKK1, ENC1, FOS, ZNF395, BACE2, KIF13B, DGKA, STYXL1, PFKP, ARHGEF2, G3BP1, AURKA, CORO1A,
S100P, IGLL1, IGFBP6, S100A6, TAGLN, MSL2, IFITM1, DDIT4, PYGL, KDELR3, RSRP1, GPC1, NEK2, G0S2, CKS2, CD52, PTPRZ1, EPX, SKAP2, LAPTM4B, KPNA2, BNIP3L, RANBP1, BEX3, CBS,
FCGBP, CAPN3, HAS2, HBD, RAB23, BPHL, CLC, SLN, TXNDC9, WNT5B, VLDLR, IFRD1, EIF1AY, DLC1, GALNT3, GYG1, PRKCA, CEP57, MMP12, EHF, RAP1GDS1, PTGDS, PPP1R14B, PLK1, SLC25A13,
PROS1, TIMP2, JUND, ATF3, HPGDS, JCHAIN, INAVA, S100A12, XBP1, ELN, CSNK1A1, RND3, CLTA, HNRNPAB, SORT1, AMMECR1, PHLDA1, CLEC11A, IFI6, SERPINE2, MAD1L1, HERC6, MAP1A, DLK1, TSKU,
EPB41L2, KRCC1, MTF2, NPIPB3, TUBB4B, RAB31, ZMIZ1, CEACAM8, ZBTB20, PHGDH, HSPB7, GNA11, PRG2, CDCA8, SIX2, LBH, MUC16, PPP1R15A, CMC2, TARBP1, TRIB1

Down-regulated or lower (244):
ABAT, ABCA3, ABCG2, ACAA1, ACKR3, ACSF2, ACSL1, ACVR1B, ADGRF5, AKR1B10, ALDH1A1, ALDH2, ALOX15B, ANK3, ANOS1, APOLD1, AQP1, AQP4, AQP9, ARHGAP29, ASPN, ATP2B1, BASP1, BECN1, BEX1,
BIRC3, C3AR1, C4BPA, CA12, CALCRL, CARMIL1, CAVIN2, CCL2, CCL20, CCL8, CCN1, CCN2, CD27, CD40, CD44, CD70, CD93, CD99, CDH13, CDH5, CERS4, CES2, CHI3L2, CILP, CLPX,
CNDP2, COLEC12, COXFA4L2, CP, CPD, CRK, CRYBG1, CSGALNACT1, CST3, CST4, CXCL10, CYB561, CYB5A, CYP1B1, DHCR24, DMXL2, DNAJA3, DNMBP, DRAM1, DSC3, DYNLT3, E2F2, EDN3, EFNA1, EGFL6,
EGR1, EIF5B, ELOVL4, ELP1, EMCN, EML3, EMP1, EMP3, ERAP2, EXT1, F2RL1, FABP5, FAM3C, FBN1, FCGR2A, FCGR2C, FGG, FKBP11, FKBP5, FLT1, FMO3, FRY, FUCA1, FXYD2, GADD45B,
GASK1B, GCH1, GIMAP4, GLTP, GMFB, GPRASP1, GRAMD1C, GRB14, GSTA4, HEATR1, HEG1, HMGCS2, HOOK2, HOPX, HOXB6, HSPB8, IFI30, IFNGR1, IGF2BP3, IL6, INSR, IRAK3, IRS2, ISCU, JCAD,
KCNJ16, KDSR, KLF4, KRT15, LAMP3, LDB2, LGALS8, LMO3, LPCAT3, LRBA, MAFB, MAGEA3, MAGEA4, MAGEH1, MAOA, MAPK1IP1L, MBOAT7, MEIS1, MOAP1, MRPL33, MT1E, MT1F, MT1G, MT1H, MT1HL1,
MT1M, MT1X, MT2A, NAAA, NBEA, NEFM, NETO2, NFATC3, NFKB2, NIPBL, NMT2, NNMT, NOVA1, NPY1R, PAK3, PCSK5, PDK4, PER1, PGAP3, PINK1, PIP, PIP4K2B, PLD3, PLPP1, PLXDC1,
POSTN, PPM1A, PRDX1, PRSS12, PTGER3, R3HDM2, RAMP1, RARRES2, RBKS, RBM47, RELB, RETREG1, RFC5, RFX5, RGCC, RGS2, RGS5, RIPOR2, RNASET2, RNF103, RPIA, RPS6KA5, RRAS2, SAR1A, SCAMP1,
SCD, SCGB1D2, SCGB2A2, SCN3A, SEMA3G, SERPINA3, SFRP1, SFTPA2, SFTPB, SFTPC, SFTPD, SGK1, SIDT2, SLC11A2, SLC12A8, SLC16A1, SLC1A1, SLC22A5, SLC31A2, SLC35E3, SLC39A14, SLC39A8, SNX10, SOD2, SPAG9,
SPARCL1, SPINT1, SYNGR3, SYT1, TBC1D9, TBC1D9B, TESMIN, TFPI, TGM2, TIMP1, TLR4, TMBIM6, TMEM176B, TNFSF10, TNIP1, TPD52, TSPAN7, TSPYL5, VNN1

Gene set: Cantharidin
